Set: BRD-A77907596
Species: Homo sapiens
Database: Harmonizome dataset LINCS L1000 CMAP Chemical Perturbation Consensus Signatures
Set type: small molecule perturbation
Association: gene-small molecule associations by differential expression of gene following small molecule perturbation
Measurement: gene expression by L1000 assay

Increased expression (194):
EIPR1, TRMT1L, HPS4, ARMCX6, VPS35L, PIGV, MAN1C1, PFN2, METTL22, FBXO7, CREBL2, STK39, MACROD1, COX15, UBE2L3, CENPT, PBLD, STAMBP, SLC15A2, BCL2L13, COPZ1, NBAS, CACNA1A, ERLIN1, DCAF8,
IMPACT, THYN1, CRTAM, GSAP, MINPP1, SLC25A11, FHIT, HSPA1A, FANCG, SRBD1, PREB, PLCH1, DOP1A, ENOX2, ZNF518A, NUDCD3, CHN2, ANKMY2, OGFOD2, SCN3A, VPS45, IFT46, DPM3, PLOD2, CHMP7,
FZD7, RIT2, EPHX2, TPST2, DENND4B, GOLGA1, CCPG1, KRABD4, DGLUCY, VPS50, ZNF580, MAP3K7, RMND5B, PPIE, FBXW4, ZNF785, DNAJC11, PLBD1, TRAPPC11, RCC1L, ADAM7, FAM13A, SLC37A4, SOCS6, CBX7,
TAF6, PIMREG, VPS33B, RAB36, ATP2C1, EHHADH, ZIC1, ASB13, ALG13, ECI1, PARK7, PGAP3, ABHD10, RAB1B, PDK2, MYG1, RAB29, IFT70A, PBX1, WDFY3, SNU13, PEX14, NELFB, ST18, TMEM214,
ARB2A, OLFM4, TMEM51, GRAMD4, TTI2, STAT6, FKBP4, C2orf42, MYLK, ADAM22, MCRS1, THRA, ARL2, THPO, ASB8, FBXL15, MINK1, HAX1, SUPT7L, STYXL1, PHF21A, WBP1L, TARBP2, RNF187, REPIN1,
ZDHHC4, KRT15, NDRG2, GYG1, EIF2D, PAPOLG, FAM204A, RABGAP1L, ZER1, FAM184A, MCM5, AMT, JADE1, SLC16A7, CROCCP2, TTLL1, UROD, NIT2, COA3, PIK3C2G, PARL, C11orf68, CLCN4, EYA1, LGMN,
PPP1R3C, S100A8, MSRA, PITX2, BLTP1, TOR3A, WWOX, UBE2C, BRS3, NRTN, ZNF280D, SPECC1L, EPHX1, SIM1, ARHGAP22, GTPBP1, HMGN5, ERLIN2, SPSB3, TULP3, IRF2, TMEM254, CSTF2, SCRN3, COQ9,
SLC38A10, CCDC25, MRNIP, PPFIBP2, CERK, MAEA, C1orf21, KLF11, P2RY13, SURF1, POLR2A, PPM1H, TNFSF13, PATZ1, ACO1, S100A12, GABRA6, UBA5, PPM1E

Decreased expression (209):
FEZ1, WNT7A, SEMA3B, AGER, EDN1, CDH5, DAG1, ALS2CL, ROBO4, SPON1, ZIM2, EFNB1, BPNT2, CALCRL, S1PR1, CTNNB1, SEMA3G, SYPL1, MATR3, ERF, ETS1, TOB1, HNRNPF, ELOC, ZNF207,
HNRNPK, CORO1C, CYP1A1, MYO15A, EPPK1, TMA7, B3GNT2, EHD4, OAS3, EXD3, EIF2S3, TNFAIP1, DHCR24, DONSON, INO80D, MCL1, UBR5, MAB21L2, NOVA2, GAB2, OR1D2, CDKN1A, YIPF5, RBBP4, IFI27,
MRPL33, GH2, ITGB3, UBE2H, RHOA, CLIC4, KMT5A, RPS6KA3, ELF1, ACTR2, PRMT2IP, TMOD3, IBA57, MBD2, RPL7, AVPR1B, LAMA2, GNAI3, TOMM22, NFYA, SLC18A2, CSNK1G1, EIF3M, MAFK, INKA2,
MYL7, LIMD1, B3GNT3, DOC2B, NOLC1, EIF3J, URI1, CDCA4, RASA3, SNAI1, NPR1, STRN, PARVA, B2M, CD80, CTNNA1, PREX2, RGCC, CRLF3, NR6A1, SFTPC, ASAP1, ADAM15, ZNF550, TRAF4,
RPGR, RAPGEF1, CBL, MINDY2, YBX3, DNAJA2, KPNA2, MDH2, OSTF1, CTSD, RPS6KA1, SLC24A2, RCC1, TOMM20, STAT2, FOLR1, TUBA8, IL10RB, STAT3, TMSB4Y, BAX, CYTH3, NTM, MOAP1, GLUD2,
EIF2S1, PDZD2, SRSF1, SLC9A3, HEATR1, SLC6A11, LRRC42, PML, GCM1, TCAP, MEG3, APAF1, RBM39, LSP1, KANSL3, MYC, CD70, CHD1, MSLN, RNF39, POM121, MISP, TSHZ2, AZIN1, ANKRD53,
P2RX3, KMT2D, ACVRL1, PPP2CA, ELP6, GREB1L, CNOT6, SFTPD, KLK14, PRNP, PELI1, CLDN17, ATAD2, TUBA1C, TH, RABGGTB, FRMD8, TRIM25, MSI1, CAVIN2, CTNNAL1, CCNA2, CAPRIN1, LAPTM5, BICD2,
ZNF665, JAK3, RPL14, SAMD4B, HOXC13, NPPA, DDA1, CSH1, POM121L2, PPA1, CAMK2A, HNRNPA0, TRA2A, BLTP2, TRHR, YWHAB, EMP1, EIF5B, PDCD5, EFCC1, TWSG1, TNNI3, GABRE, DDX51, CHRNB3,
TRPM4, GUCA1B, CDC50A, MRPS12, WWTR1, TACR3, MAS1, SLC7A6, MOB1A
